# BRD-K65182930_NVP-AUY922_BT20_3_h_1.11_um

Organism: Homo sapiens
Source: Harmonizome dataset LINCS L1000 CMAP Signatures of Differentially Expressed Genes for Small Molecules
Set type: small molecule perturbation
Association: gene-small molecule associations by differential expression of gene following small molecule perturbation
Measurement: gene expression by L1000 assay

Increased expression (53):
- PDIA4 (protein disulfide isomerase family A member 4)
- BHLHE41 (basic helix-loop-helix family member e41)
- DDIT3 (DNA damage inducible transcript 3)
- RAD9A (RAD9 checkpoint clamp component A)
- XBP1 (X-box binding protein 1)
- MUC16 (mucin 16, cell surface associated)
- FKBP11 (FKBP prolyl isomerase 11)
- COL9A3 (collagen type IX alpha 3 chain)
- IGHD (immunoglobulin heavy constant delta)
- SLPI (secretory leukocyte peptidase inhibitor)
- DNAJB1 (DnaJ heat shock protein family (Hsp40) member B1)
- PPIB (peptidylprolyl isomerase B)
- ARMCX3 (armadillo repeat containing X-linked 3)
- TACSTD2 (tumor associated calcium signal transducer 2)
- TCN1 (transcobalamin 1)
- BIRC3 (baculoviral IAP repeat containing 3)
- CXCL8 (C-X-C motif chemokine ligand 8)
- CXCL5 (C-X-C motif chemokine ligand 5)
- RARRES1 (retinoic acid receptor responder 1)
- IGLV1-40 (immunoglobulin lambda variable 1-40)
- RUNX3 (RUNX family transcription factor 3)
- IGHM (immunoglobulin heavy constant mu)
- 1060P11.3
- DEFB1 (defensin beta 1)
- HSP90B1 (heat shock protein 90 beta family member 1)
- HSPA8 (heat shock protein family A (Hsp70) member 8)
- IGLV2-23 (immunoglobulin lambda variable 2-23)
- MUC5B (mucin 5B, oligomeric mucus/gel-forming)
- AGR2 (anterior gradient 2, protein disulphide isomerase family member)
- HSPH1 (heat shock protein family H (Hsp110) member 1)
- POU2AF1 (POU class 2 homeobox associating factor 1)
- C4BPA (complement component 4 binding protein alpha)
- C3 (complement C3)
- HERPUD1 (homocysteine inducible ER protein with ubiquitin like domain 1)
- ITM2A (integral membrane protein 2A)
- HSPA5 (heat shock protein family A (Hsp70) member 5)
- HSPA1A (heat shock protein family A (Hsp70) member 1A)
- IGKV4-1 (immunoglobulin kappa variable 4-1)
- TNFSF10 (TNF superfamily member 10)
- CRISP3 (cysteine rich secretory protein 3)
- BAG3 (BAG cochaperone 3)
- IGKV3-20 (immunoglobulin kappa variable 3-20)
- DNAJB9 (DnaJ heat shock protein family (Hsp40) member B9)
- TGM2 (transglutaminase 2)
- LYZ (lysozyme)
- HSP90AA1 (heat shock protein 90 alpha family class A member 1)
- HSPA6 (heat shock protein family A (Hsp70) member 6)
- HYOU1 (hypoxia up-regulated 1)
- IGKC (immunoglobulin kappa constant)
- MANF (mesencephalic astrocyte derived neurotrophic factor)
- CLDN10 (claudin 10)
- KRT17 (keratin 17)
- CDK2AP2 (cyclin dependent kinase 2 associated protein 2)

Decreased expression (16):
AREG, CDC42EP3, CEACAM6, CRABP2, DDC, DSP, ENPP2, ETS2, HMGB3, IARS2, IL13RA2, PCP4, POSTN, PSD3, SPOCK1, SULF1
